Organism: Homo sapiens
Source: Enrichr library LINCS L1000 Chem Pert
Set type: genes differentially expressed after treatment with a drug or compound
Resource: https://clue.io/

Up-regulated or higher (73):
- AASS (aminoadipate-semialdehyde synthase)
- ADAMTS6 (ADAM metallopeptidase with thrombospondin type 1 motif 6)
- ADCK2 (aarF domain containing kinase 2)
- ADH5 (alcohol dehydrogenase 5 (class III), chi polypeptide)
- AKAP8L (A-kinase anchoring protein 8 like)
- AKAP9 (A-kinase anchoring protein 9)
- APBB2 (amyloid beta precursor protein binding family B member 2)
- APOE (apolipoprotein E)
- ARHGAP19 (Rho GTPase activating protein 19)
- ARHGAP22 (Rho GTPase activating protein 22)
- ARL6IP1 (ARL6 interacting reticulophagy regulator 1)
- ASF1A (anti-silencing function 1A histone chaperone)
- BCLAF1 (BCL2 associated transcription factor 1)
- BSPRY (B-box and SPRY domain containing)
- BTN1A1 (butyrophilin subfamily 1 member A1)
- C11orf71 (chromosome 11 open reading frame 71)
- CCDC59 (coiled-coil domain containing 59)
- CD44 (CD44 molecule (IN blood group))
- CDH6 (cadherin 6)
- CDR2 (cerebellar degeneration related protein 2)
- CEP104 (centrosomal protein 104)
- COL4A3 (collagen type IV alpha 3 chain)
- DICER1 (dicer 1, ribonuclease III)
- DMWD (DM1 locus, WD repeat containing)
- EDA (ectodysplasin A)
- EPS8 (EGFR pathway substrate 8, signaling adaptor)
- FAM168A (family with sequence similarity 168 member A)
- FOXC2 (forkhead box C2)
- GDF3 (growth differentiation factor 3)
- GTF2E2 (general transcription factor IIE subunit 2)
- HNF4G (hepatocyte nuclear factor 4 gamma)
- HSP90B1 (heat shock protein 90 beta family member 1)
- HSPH1 (heat shock protein family H (Hsp110) member 1)
- IGF2R (insulin like growth factor 2 receptor)
- IGFALS (insulin like growth factor binding protein acid labile subunit)
- IGFBP1 (insulin like growth factor binding protein 1)
- IGHM (immunoglobulin heavy constant mu)
- IKBKE (inhibitor of nuclear factor kappa B kinase subunit epsilon)
- IL21R (interleukin 21 receptor)
- INVS (inversin)
- ITGA10 (integrin subunit alpha 10)
- ITM2B (integral membrane protein 2B)
- KIF18B (kinesin family member 18B)
- KLHL21 (kelch like family member 21)
- LAP3 (leucine aminopeptidase 3)
- MELK (maternal embryonic leucine zipper kinase)
- NPBWR2 (neuropeptides B and W receptor 2)
- NPTN (neuroplastin)
- NPTX1 (neuronal pentraxin 1)
- NREP (neuronal regeneration related protein)
- NRG1 (neuregulin 1)
- OAS1 (2'-5'-oligoadenylate synthetase 1)
- PHGDH (phosphoglycerate dehydrogenase)
- POLR1HASP (POLR1H antisense, pseudogene)
- PRCP (prolylcarboxypeptidase)
- PRKX (protein kinase cAMP-dependent X-linked catalytic subunit)
- PRSS23 (serine protease 23)
- PSORS1C2 (psoriasis susceptibility 1 candidate 2)
- PTGES (prostaglandin E synthase)
- PTK2B (protein tyrosine kinase 2 beta)
- PTPRF (protein tyrosine phosphatase receptor type F)
- PTPRJ (protein tyrosine phosphatase receptor type J)
- RARB (retinoic acid receptor beta)
- RBFOX1 (RNA binding fox-1 homolog 1)
- RNF34 (ring finger protein 34)
- RNGTT (RNA guanylyltransferase and 5'-phosphatase)
- SNX6 (sorting nexin 6)
- ST8SIA3 (ST8 alpha-N-acetyl-neuraminide alpha-2,8-sialyltransferase 3)
- TCP10L3 (t-complex 10 like 3 (pseudogene))
- TGM2 (transglutaminase 2)
- VEGFB (vascular endothelial growth factor B)
- ZNF586 (zinc finger protein 586)
- ZRSR2 (zinc finger CCCH-type, RNA binding motif and serine/arginine rich 2)

Down-regulated or lower (97):
ABAT, ABCA1, ACSL5, ACTB, ADRA2C, ALPL, ANO10, API5, AQP1, AQP8, ARID5B, ATXN10, BAMBI, BBS7, BHLHE40, BLTP2, BPIFA1, BZW1, C1D, C6orf62, C8A, CA4, CACNA1I, CACNB1, CAPRIN1,
CCDC33, CCDC40, CCDC85C, CCHCR1, CCNC, CCND3, CD180, CDC14B, CELF2, CENPS, CES3, CGREF1, CHN2, CLEC4A, CMKLR1, CMPK1, CNOT4, CNTLN, COA1, CPNE3, CPNE6, DCP1A, DCPS, DDX5, DEGS1,
DENR, DNPH1, DUSP3, DYNC1LI2, DYNLL1, EIF1AX, EPHA3, FBXO9, FFAR3, FHL2, FOXA2, FXYD3, GFI1B, GPR137, GPX1, HBS1L, HCRTR2, HDAC6, IARS2, ITGA2B, KAT6A, KHDC4, KIFBP, KLHL35, KXD1,
LDAH, LIPA, LSR, MAP2K5, MAPKAPK2, MTERF3, NALF2, OXA1L, REEP5, SATB1, SKIC2, SMNDC1, SNTB2, STAT5B, SYPL1, TLCD3A, TMCO1, TMEM230, TRMT13, TSPAN3, USP6NL, VAV3

Gene set: CPC006 PC3 6H-auranofin-10.0
